Organism: Homo sapiens
Source: Enrichr library RNAseq Automatic GEO Signatures Human
Set type: genes differentially expressed between conditions of a GEO RNA-seq study

Up-regulated or higher (250):
ZMIZ1, ADAMTSL5, MERTK, PRAG1, KDM4B, CLUH, CRKL, RP11-64B16.2, MICAL2, C19orf48P, TPBG, BOP1, CISH, USP36, DLC1, NBPF1, CTU1, TLCD3A, COQ8A, TMEM64, P3H4, KCNF1, IGFBP4, SLC26A2, KCNK6,
DYRK3, ADAMTS9, NRIP1, PITPNC1, ZNF696, LONRF2, SLC25A42, SLC1A4, KAZN, URB1, PTGES, NRARP, NOL6, SNX24, ZNF703, AMMECR1, RPS6KL1, TNFRSF10A, PEX11A, SH2B2, SLC38A12, ARMCX3, ZNRF3, EFHD2, PPARGC1B,
MYB, TWNK, TFAP4, SH3BP5, PFKFB3, AMZ1, HK2, INSYN1, PPP2R2C, FOXK2, ABAT, GFOD1, GAD1, PPRC1, MAPT, SNAPC4, TMEM102, CLMB, GRK4, MPPED2, ASCL2, SLC10A3, B4GALT2, GRIK3, SLC7A6,
POLR2D, SOX3, SLC25A25, GPR68, DESI1, DDX10, SLC2A8, XBP1, RAB40B, GAB2, SPATA2L, COLGALT1, MYC, TMEM201, SMTNL2, FGD3, DEPTOR, PRDM6, STK32C, SHB, EPOP, SLC25A24, MESP1, CAPN15, SLC6A6,
E2F6, THOC5, TGM2, DGAT2, NKAIN1, ECE2, ITGB5, TSKU, ITPK1, FICD, GNB1L, NOM1, PDXP, CXCL12, CCDC110, NHERF1, RAB31, HSPB8, CDC42EP1, SIAH2, SLC25A19, LAMA3, PGLYRP2, POLR1A, MICB,
P2RY2, C5AR2, TFAP2C, TCOF1, IPPK, TBX2, FOXC1, CYP4F22, AC240274.1, LYPD6, TFF1, KLF16, ADAM15, TMEM164, IRX2, ZNRF1, PDLIM3, TIAM1, AMER1, GALNT4, RAPGEFL1, ANXA9, MTFP1, MYBL1, MAT1A,
SLC19A1, SLC27A4, CERS1, B4GALNT3, PUS1, WWC1, GADD45B, RASGRP1, SLC2A1, NT5DC3, ORAI1, C1orf226, CTXN1, PRMT2IP, MPST, TGIF2, KCNK15, TMPRSS3, FAAP100, NPY1R, STC2, DOK7, ASPNAT, A4GALT, TRMT61A,
TGFA, AREG, DHX34, RP11-295K3.1, THBS1, PKIB, AXIN1, KLHDC4, CTSD, RET, CCND1, RIMS4, EGR3, BRINP2, CXXC5, KCNK5, MYOF, ASB13, QSOX2, RNF223, PISD, EEIG1, FJX1, OLFM1, RAB37,
FMN1, DPM2, TTLL12, RARA, BARX2, EPS15L1, FCMR, RP5-862P8.2, MEX3A, EXOSC2, TMED8, ARMCX6, PRR5, LETM1, FGFRL1, TRIM35, PPIF, CARD19, MSX2, PITPNM2, CCNE1, TRIM7, UST, C1QTNF6, PGBD5,
RBM24, CITED4, TPD52L1, LRRN2, HEG1, STK11, NAF1, SLC29A1, PYCR3, VXN, SLC22A5, NOS1AP, FAM89B, COPS9, NEIL2, ANKRD13B, JMJD4, RHOBTB1, KBTBD6, AIRIM, DUSP7, SEMA3G, UNC119, CHST8, IL20

Down-regulated or lower (249):
ABCC5, ACKR3, ACVR1, ADAM10, ADGRG6, AKAP9, AMIGO2, ANK3, ANKMY2, ANKRD50, APBA1, ARHGAP10, ARHGAP12, ARHGAP18, ARHGAP5, ARHGEF37, ARID5B, ARNT, ATOSA, ATP1B1, ATP2B1, ATP7A, BACH1, BAZ2B, BBX,
BCAR1, BLNK, BLTP3B, BPTF, BRINP3, BRWD1, CAB39L, CARMIL1, CBLB, CCDC68, CCNG2, CDK19, CDK6, CDYL2, CFAP206, COBLL1, CPEB4, CREB1, CREB3L2, CSNK1A1, CTTNBP2NL, CUL4B, CYFIP2, CYP4F35P, DDR2,
DENND11, DENND1B, DLG3, DMTF1, DNAJC13, DNAJC22, DRAM1, DSC2, EDN2, EFNA1, EGFR, ENPP1, EPB41L5, EPC1, EPS8, ERBB2, ERBIN, ERMAP, FAM107B, FAM110B, FAM110C, FAM111A, FAM161B, FAM171B, FAM20C,
FAT1, FBXO11, FER, FGD6, FHIP2A, FRMD6, GAREM1, GATAD1, GOLGB1, GPATCH2, GPER1, GTF2IP4, HECW2, HIVEP1, HIVEP2, ID2, IGSF3, IL1R1, INSIG2, ITGB6, KAT2B, KDM4A, KDM6A, KIAA1549, KIFC3,
KITLG, KLF3, KLF5, KLF9, KLHL12, LGALS8, LIFR, LIN7A, LMO7, LNX1, LPIN2, LRFN5, LURAP1L, MAP2, MAP3K2, MAP3K5, MEF2A, MEIS2, MGAT4A, MIA3, MMD, MMP16, MPDZ, MPP7, MTA3,
MTERF4, MYCBP2, MYO6, MYSM1, NCOA1, NCOA2, NCOA3, NEBL, NEO1, NF1, NFIB, NPHP3, NR3C1, NUAK1, PALS1, PARP8, PDE4B, PDP1, PDS5B, PHACTR2, PHLDB2, PIP5K1B, PLCH1, PLEKHA2, PLEKHF2,
PLIN2, PMP22, PNISR, PNRC1, PPFIBP2, PPP2R3A, PSCA, PTPN13, PTPN14, RAB27B, RAB9A, RABGAP1, RASSF8, RBL2, RBM5, RCAN3, REL, REST, RIC1, RNF144B, RNF19A, RNF43, RPRD2, S1PR3, SACK1B,
SCYL3, SECISBP2L, SENP2, SESN1, SGCG, SGMS1, SH3BP4, SH3RF1, SHISA2, SHROOM2, SIDT1, SKIL, SLC22A23, SLC2A10, SLC44A1, SLIT2, SLITRK6, SMAD6, SNTB2, SOS2, SPMIP5, SRGAP2, SRGAP2B, SRGAP2C, ST8SIA4,
STON1, STRN, SYCP2, SYDE2, SYTL2, TAB2, TACC1, TBX3, TCF7L2, THRB, TLE1, TLK1, TM4SF1, TMEM150C, TMEM65, TNFRSF11B, TP53INP1, TPST1, TRAF5, TRERF1, TRIM2, TRIM24, TRIM45, TRMT1L, TRPS1,
TSC22D1, TSC22D3, VIRMA, VPS54, VWA8, WASL, WDFY2, WDR7, WNT2B, WWTR1, ZBTB10, ZDHHC13, ZDHHC17, ZFYVE16, ZMYND8, ZNF117, ZNF217, ZNF24, ZNF254, ZNF322, ZNF467, ZNF507, ZNF641, ZNF701

Gene set: Cytokines Unliganded Alter Sensitivity GSE67295 5
Study: GSE67295
